Set: AATF
Organism: Homo sapiens
Source: Harmonizome dataset CM4AI KOLF21J CRISPRi Gene Perturbation Atlas
Set type: gene perturbation
Association: gene-gene perturbation associations by differential expression of gene A following perturbation of gene B
Measurement: gene expression by RNA-seq
apoptosis antagonizing transcription factor. The protein encoded by this gene was identified on the basis of its interaction with MAP3K12/DLK, a protein kinase known to be involved in the induction of cell apoptosis. This gene product contains a leucine zipper, which is a characteristic motif of transcription factors, and was shown to exhibit strong transactivation activity when fused to Gal4 DNA binding domain. Overexpression of this gene interfered with MAP3K12 induced apoptosis. [provided by RefSeq, Jul 2008] (NCBI Entrez Gene Database, 26574)

Increased expression (257):
SPINK1, MED10, GABRA1, ASPA, TAL2, SLC9C2, PTGFR, HAS1, B3GALT2, PCDH8, LRRC10B, LCN15, GDNF, DMRTC1B, NUDT3, ZEB2, CRB1, PCDHB7, PCDHB9, HGF, SERPINE1, C8orf48, SLC25A41, VSTM2B, PAX6,
PRKAB2, ARRDC2, OCM2, OCSTAMP, SLC22A9, OR56A5, NWD1, KIAA1755, NR4A2, KRTAP5-2, STRBP, CNTN2, VKORC1, TWIST1, GRM6, RNF39, OPRL1, GYS2, DLX4, PNOC, TMEM200C, OXT, BFSP2, ACOT12, ADH6,
SLC39A14, AIRE, KISS1R, SPHK1, PITX1, CIMIP2B, TRIM31, ACSL5, IGSF22, ARMCX5-GPRASP2, TUBA4B, PTH, ALG10B, GLIPR1L2, CDK5R2, C1QTNF1, C1QL2, NEURL3, KRT81, STX11, RBM33-DT, LOC124903372, SPAAR, GARIN1A, DUSP29,
VXN, RTL5, SMIM38, OTOF, YPEL4, SPEM1, TLR9, TLR5, TIPE3, EIF2B1, UPK3A, STKLD1, PDE6A, SARAF, ZNF492, MS4A4E, ADGRE3, ACTG2, SERPINA11, SLC46A2, TPBGL, SLC22A11, FRMD7, IL5, STIL,
CACNA1S, CTU2, AKR1D1, TNFRSF19, NXPE1, SNX20, CCDC13, WDR36, ZNF438, ENTHD1, TFAP2A, FAM177B, TMED1, HUS1B, CYS1, FIBIN, CGB7, BAHCC1, SHISA8, MUC16, VWA3B, GRIN3B, ERICH6B, MAP3K19, GET4,
EBF4, ACOX2, GFI1B, EREG, NUP98, ZNF703, EDN3, RGSL1, SV2C, LYG2, S100A14, P2RX1, PDZRN4, CLUL1, MEPE, CCDC78, TTC22, SMPD1, SYT5, SLC17A6, PDK4, GCNT3, MSMB, SEZ6L, MYH7B,
SEL1L2, GPR68, KLK2, SAMD5, UTS2R, EPHA10, ANTXR2, KCNV1, SLC4A3, AMH, ANKRD55, ITGAM, B4GALNT1, ITGAD, CPM, SCN3B, ASCL3, NLRP6, CBR3, LPAR5, IER5L, MYOZ2, ARGFX, TAS2R43, ABHD3,
MAPK11, PGM5, NEUROD1, PRSS55, SLC51B, PHOSPHO1, PITX2, SLC8A3, MLC1, CIRBP, GLT6D1, GRAPL, HHIPL2, DMRTC1, GH1, ADGRF4, ACAN, FZD8, HIGD1A, GSAP, KLK4, BUD23, OSBPL10, MVB12B, RASSF6,
LRRC24, DNAH6, SLC17A7, BCO2, FRS3, GPRASP1, CENPX, MEI1, NT5DC2, WDR93, TMEM132D, PSMD8, MTERF1, SLC15A3, DIS3L2, SF3B5, PPP6C, F8A1, EEF2K, MPV17, RCHY1, FUT2, DNAAF9, TOMM22, ANKS1A,
GSN, FAM241A, PLXNA1, PSMB3, ZNF480, KIF1B, UBB, FXYD7, CCDC148, PIP4K2B, PPP1R15A, BAG4, HSP90AA1, PRR14L, DHX9, PDE8A, CCDC200, ZNF281, SLC39A3, MED12L, PHKA1, CDH12, REST, VCP, RAC1,
VPS29, MET, COL4A6, LENG1, FAM156A, ERCC8, EPB41

Decreased expression (136):
- ELP2 (elongator acetyltransferase complex subunit 2)
- ARVCF (ARVCF delta catenin family member)
- ATAD3C (ATPase family AAA domain containing 3C)
- ABCC8 (ATP binding cassette subfamily C member 8)
- CHUK (component of inhibitor of nuclear factor kappa B kinase complex)
- RNF212B (ring finger protein 212B)
- TDRD7 (tudor domain containing 7)
- LGALS9 (galectin 9)
- TGFB2 (transforming growth factor beta 2)
- ZNF580 (zinc finger protein 580)
- SALL2 (spalt like transcription factor 2)
- SLC7A14 (solute carrier family 7 member 14)
- UHMK1 (U2AF homology motif kinase 1)
- TRPM6 (transient receptor potential cation channel subfamily M member 6)
- GRM1 (glutamate metabotropic receptor 1)
- NCS1 (neuronal calcium sensor 1)
- PLA2G7 (phospholipase A2 group VII)
- RNF215 (ring finger protein 215)
- MPPED2 (metallophosphoesterase domain containing 2)
- KNL1 (kinetochore scaffold 1)
- SCGB3A2 (secretoglobin family 3A member 2)
- SH2D5 (SH2 domain containing 5)
- CIAO3 (cytosolic iron-sulfur assembly component 3)
- LPXN (leupaxin)
- RASGRP2 (RAS guanyl releasing protein 2)
- NDRG3 (NDRG family member 3)
- INPP4A (inositol polyphosphate-4-phosphatase type I A)
- H4C6 (H4 clustered histone 6)
- KLHL14 (kelch like family member 14)
- LOC102723564 (E3 ubiquitin-protein ligase HERC2-like)
- KLK1 (kallikrein 1)
- USP27X (ubiquitin specific peptidase 27 X-linked)
- MYORG (myogenesis regulating glycosidase)
- BORCS6 (BLOC-1 related complex subunit 6)
- ZNF234 (zinc finger protein 234)
- COMMD3 (COMM domain containing 3)
- ARHGEF33 (Rho guanine nucleotide exchange factor 33)
- TP53INP2 (tumor protein p53 inducible nuclear protein 2)
- RASSF2 (Ras association domain family member 2)
- RPS6KA3 (ribosomal protein S6 kinase A3)
- KYNU (kynureninase)
- GNRH1 (gonadotropin releasing hormone 1)
- RAMP3 (receptor activity modifying protein 3)
- TMEM272 (transmembrane protein 272)
- LRRC55 (leucine rich repeat containing 55)
- MATCAP2 (microtubule associated tyrosine carboxypeptidase 2)
- NSG2 (neuronal vesicle trafficking associated 2)
- CLDN18 (claudin 18)
- ALX3 (ALX homeobox 3)
- KCND1 (potassium voltage-gated channel subfamily D member 1)
- REP15 (RAB15 effector protein)
- ARHGAP15 (Rho GTPase activating protein 15)
- CYP3A7 (cytochrome P450 family 3 subfamily A member 7)
- FAM43A (family with sequence similarity 43 member A)
- LOX (lysyl oxidase)
- ENPP6 (ectonucleotide pyrophosphatase/phosphodiesterase 6)
- CSF1 (colony stimulating factor 1)
- OSBPL9 (oxysterol binding protein like 9)
- PJVK (pejvakin)
- KCNK15 (potassium two pore domain channel subfamily K member 15)
- FCER1G (Fc epsilon receptor Ig)
- DCAF12L1 (DDB1 and CUL4 associated factor 12 like 1)
- ALPK1 (alpha kinase 1)
- UPK1B (uroplakin 1B)
- ARHGAP20 (Rho GTPase activating protein 20)
- SPATA16 (spermatogenesis associated 16)
- ANXA9 (annexin A9)
- HHAT (hedgehog acyltransferase)
- TNN (tenascin N)
- EGR2 (early growth response 2)
- RNASEL (ribonuclease L)
- PLCL1 (phospholipase C like 1 (inactive))
- SCT (secretin)
- SCFD1 (sec1 family domain containing 1)
- KIAA1671 (KIAA1671)
- MEA1 (male-enhanced antigen 1)
- DNAJB5 (DnaJ heat shock protein family (Hsp40) member B5)
- UBR5 (ubiquitin protein ligase E3 component n-recognin 5)
- GIPC2 (GIPC PDZ domain containing family member 2)
- WDR41 (WD repeat domain 41)
- CASP8 (caspase 8)
- FGF14 (fibroblast growth factor 14)
- MAIP1 (matrix AAA peptidase interacting protein 1)
- PTPN18 (protein tyrosine phosphatase non-receptor type 18)
- ACLY (ATP citrate lyase)
- ZFP2 (ZFP2 zinc finger protein)
- SMAGP (small cell adhesion glycoprotein)
- ABITRAM (actin binding transcription modulator)
- AGPAT5 (1-acylglycerol-3-phosphate O-acyltransferase 5)
- HPSE2 (heparanase 2 (inactive))
- ZNF641 (zinc finger protein 641)
- PSME3 (proteasome activator subunit 3)
- FAM76B (family with sequence similarity 76 member B)
- RIT2 (Ras like without CAAX 2)
- AMACR (alpha-methylacyl-CoA racemase)
- DNAH5 (dynein axonemal heavy chain 5)
- ITGB4 (integrin subunit beta 4)
- APBA3 (amyloid beta precursor protein binding family A member 3)
- TAF5L (TATA-box binding protein associated factor 5 like)
- UTF1 (undifferentiated embryonic cell transcription factor 1)
- TIGD2 (tigger transposable element derived 2)
- H2BC10 (H2B clustered histone 10)
- AATF (apoptosis antagonizing transcription factor)
- CREG1 (cellular repressor of E1A stimulated genes 1)
- USP19 (ubiquitin specific peptidase 19)
- IGSF11 (immunoglobulin superfamily member 11)
- CALR (calreticulin)
- NCOA1 (nuclear receptor coactivator 1)
- CA12 (carbonic anhydrase 12)
- COL14A1 (collagen type XIV alpha 1 chain)
- FYCO1 (FYVE and coiled-coil domain autophagy adaptor 1)
- LRRC47 (leucine rich repeat containing 47)
- SLC4A1AP (solute carrier family 4 member 1 adaptor protein)
- SIPA1L2 (signal induced proliferation associated 1 like 2)
- NPTN (neuroplastin)
- HECW2 (HECT, C2 and WW domain containing E3 ubiquitin protein ligase 2)
- SEMA6B (semaphorin 6B)
- INTS6 (integrator complex subunit 6)
- STAC (SH3 and cysteine rich domain)
- PLPP3 (phospholipid phosphatase 3)
- UBE2Z (ubiquitin conjugating enzyme E2 Z)
- SCAPER (S-phase cyclin A associated protein in the ER)
- TOP3A (DNA topoisomerase III alpha)
- ATG5 (autophagy related 5)
- KLHL3 (kelch like family member 3)
- INA (internexin neuronal intermediate filament protein alpha)
- MASP2 (MBL associated serine protease 2)
- CALML4 (calmodulin like 4)
- ACE (angiotensin I converting enzyme)
- PGF (placental growth factor)
- MYH14 (myosin heavy chain 14)
- STAG1 (STAG1 cohesin complex component)
- CNN2 (calponin 2)
- ABHD13 (abhydrolase domain containing 13)
- NUP160 (nucleoporin 160)
- CCDC86 (coiled-coil domain containing 86)
